BRD-K01699883
Homo sapiens, Harmonizome dataset LINCS L1000 CMAP Chemical Perturbation Consensus Signatures

Set type: small molecule perturbation
Association: gene-small molecule associations by differential expression of gene following small molecule perturbation
Measurement: gene expression by L1000 assay

Increased expression (221):
GBP1, MED20, CFL1, ATP11B, CD1D, MEST, IDO1, CSDE1, DPYD, APOBEC3A, FGR, SMCO4, SCARB1, MTERF3, SLCO1B3, AOAH, DHRS1, FRAT1, PRKCI, INTS8, DHPS, CYP7A1, KLK10, TREM1, SERBP1,
NAA50, CPPED1, BACE1, ATP2C1, ALDH3A2, NID1, FRS3, MAP4K5, TTC4, CPSF7, KLC1, OSBPL11, ZNF185, FMO3, DNAJC13, C2, PTDSS1, MAN1A2, PRKACA, SLAMF7, DNASE1L3, F2, RPS23, THAP12, DYSF,
HAS2, KRT13, HMGN4, ARHGAP22, EXT2, PPP4R1, DCPS, DPM3, NLRP3, PTP4A2, KLK11, RNF144A, YES1, PHLDA2, ZSCAN31, FLOT1, FBXL4, IGF2R, BPHL, ATXN10, DPF2, FGF7, SERPINB2, C2orf68, ASAP2,
LRRC8D, RIPOR2, OPA1, SELL, CYP3A7, RTN3, F12, ICAM3, GRHL2, MAP3K4, DOCK4, TTC13, TBC1D4, RPL23A, ATP13A3, VPS52, HCN2, CASC3, P2RY13, P2RY2, CAPN1, CD19, THADA, XRCC6, EIF4A2,
STEAP1B, PPIA, OVOL2, ZNF750, RALBP1, GAB2, DPYSL3, CDYL, ERLIN2, CEP192, NELFE, CCND1, FAM20B, ASH2L, LGALS2, ATP8A2, KRT24, HGFAC, MYO10, CYRIA, SUN2, NDUFAF1, VEGFC, FBXO28, BMP8B,
YIF1A, CR2, IBTK, REPIN1, EPHX2, SKIC2, RPS6KC1, BCL11A, PICALM, ATP6V1A, EXTL3, FPR1, ABCC10, CLUH, ATG3, RXRA, APLP1, STX10, BTN3A1, CDC42BPB, RPL37A, PAK2, GLO1, MMRN1, BAAT,
INTS5, GPR135, SRD5A1, GBP2, GIMAP6, DGKI, LAPTM4B, GADD45A, DESI1, SRSF4, NDST2, HBZ, CYP2E1, THOC1, ADGRE1, HSD17B4, SOX14, TMEM121, KCNQ4, RPL41, AMIGO2, EHBP1L1, ZMYM4, SH3BP4, ITGB7,
API5, TTLL1, ENAH, KCTD3, ZNF442, ONECUT2, YJU2B, HCP5, NTRK1, ADH7, MYLK, IL15, BICRAL, SLC14A1, TLR8, ADH1A, DPAGT1, LMNA, CCDC88C, BIK, CHST2, USP25, RAD23A, FBXW11, MGAM,
PEX6, PRUNE1, MAPK1IP1L, ANGPT1, PMAIP1, MBNL1, CFP, PEG3, ZPR1, DHX57, LILRB2, LRRC15, DUSP7, SNAI2, ZNF287, ZBTB22, SRR, TRIM44, AP1M2, FEZ1, NRGN

Decreased expression (244):
SERTAD3, CHST5, ATP5PO, TREM2, CHRNA6, RNF185, ADGRL3, SERHL2, LRP2, IER5, POLG2, SCCPDH, BICDL1, PDZK1, KCNMB4, PDCD6, ADAMTS12, MYCNOS, SCIN, KCNAB3, MGAT4A, PIK3C2B, ADORA3, SLC5A4, BFAR,
ADPRH, MFSD11, TEX10, ATP1B2, TIGAR, MT4, CCL2, SLC12A7, BTBD18, DIO2, SEPHS2, APOD, STARD13, DHRS2, TCTN1, RPL23AP32, H2BC3, ADAMTS3, MT1F, TRAF1, TMEM143, COQ10B, GRM6, MAP3K12, PPP4R4,
HSPE1, TRIM9, H2AC13, RHOH, GLA, TP53TG1, APOE, JAM2, CCNT1, PLIN2, MAGEA10, PCDHGB5, CCDC30, ARL14, ALK, CCL22, ACVR2B-AS1, CA8, FAR2, GGT5, PRR34, POM121L2, SS18L2, DNAJC10, ABCB1,
MKRN3, A2M, MYCN, HAUS2, CTSC, DCP1A, ATP8B1, FBLN2, ODAD2, CDK7, SLC5A5, PMS2P5, MSR1, OSER1, S100A4, PLGRKT, UQCRH, SLC16A10, RAB21, WIF1, STRA6, XRCC2, SLC30A1, LUZP4, NAP1L1,
CD5, BCAP31, MXD4, H2AC14, CEP55, MDM4, G3BP2, NEURL1, GSTCD, PDE3B, FBXL14, CHRNA10, ABL2, ZNF816, POU2F1, IFNA17, FRMD4A, PDK3, LPAR2, FGF1, GPM6B, MBTD1, MREG, IL9R, IPPK,
RHPN1-AS1, SLC35G2, DNAJA4, DBF4B, SCD, DNAJC15, EOLA1, SGPP1, ISYNA1, WNT16, IPO13, CCR4, KRT85, TESC, GDPD3, HRK, TPI1, TAS2R13, RASGRF1, RLBP1, FBXW12, WBP11, IDI2-AS1, DIP2A, CRYBB2P1,
KIF5A, ZNF394, CDCA4, TSPO, NDUFB3, CKS2, NUDT18, YWHAB, GNB3, SNX11, ETNK1, CAMK2A, DAB2, PRG3, IL22RA1, SLC66A3, ACE, LGALS9, PIGT, COL17A1, REL, MOB3B, ZNF701, PTPRO, EOLA2,
FHL1, EPHB4, BLNK, AFF2, EPCIP, AHCY, HAUS7, ASAH1, ZNF221, KCNA4, ZBTB24, RAB5IF, APAF1, OAS1, ZC4H2, HDAC11, ASIC2, SSR4, ZNF160, TMEM267, STRADA, GRM3, PCDHA9, SCAF4, RPA3,
RASSF1, CLEC2D, SLC2A11, CDK5RAP1, SNF8, ZNF652, STOM, TAOK1, FBLN5, ABCD2, APOBEC1, ADAMTS9, RGS16, THRB, TRMT2B, ETFA, ZMYM5, PIK3R3, MAGI1, MAGT1, LYVE1, TPH1, MST1R, PRR13, VSIG4,
PASK, PMS2P3, PRIM1, SLC19A3, CLDN17, NR1H4, PNMA2, GRM1, ZNF195, NPY2R, SPN, HOXC11, ATG12, OR1F1, CAPN9, TCF7, CEP112, PROCR, ACAA2
